Organism: Homo sapiens
Source: KnockTF
Method: differential expression after knockdown or knockout of a transcription factor or cofactor; direction is not given

Most changed genes, in the source's order (500):
SLC25A31, GNE, CEACAM8, FAM81B, MGC27382, DNAJB7, PDGFRL, SNORD114-3, PABPC5, RGS7BP, C7orf57, CLDN18, DNAI3, CPA3, IL18RAP, LOC440704, CHRM1, HS3ST3A1, OR10C1, PTPN20, MCF2L2, HTN3, USP26, ZNF80, NLRP14,
SFTA3, CNTN3, SOST, NECAB1, TPRG1, DTHD1, TPH2, FLG2, NEDD4, TIGIT, SIAH3, SAXO2, RAPSN, SLC16A4, GCM2, SLC7A10, HDC, CYP2F1, FAIM2, DIRAS2, IFNK, HSF5, AQP5, TH, CCL16,
LOC1720, PNLIPRP2, PSAPL1, GRIK1-AS1, DCAF12L2, LOC100130331, LOC100128164, TXK, KRTAP1-5, RANBP3L, PPEF1, THBS2, S100A3, PRKD1, GALNT11, PNPLA5, HMCN1, NEUROG1, PXDNL, LAIR2, GUSBP1, GABRP, FAT4, SIRPB2, PTH,
PZP, TAS2R10, RPTN, MAGEA11, KLRC3, LECT2, LOC284379, TKTL2, HPSE2, KRT12, SYCE1L, PSG3, QRFPR, ZNF705G, AMIGO2, DMRT1, IFNA4, SLURP1, SPAG6, SUSD5, ZNF415, SPACA3, SLC5A11, CTTNBP2, LOC145474,
PATE2, COL15A1, FGFBP2, C1orf220, C1orf105, CALB1, CDKN2B-AS1, REG4, AGBL2, SFTPD, JCHAIN, XIRP1, OLFM4, SPINK4, CXCR2, GDF5, ZNF662, TEX12, ARHGEF4, IL12A, WNT8B, MAPK8IP1, OPALIN, BPESC1, XKRX,
PRTN3, SDR9C7, H1-5, AADAT, TIPE2, NR0B1, PAK3, CNTNAP3, GPA33, RGS18, FCRL1, RAI2, FERMT3, IL7, TECRL, NGB, GADL1, WNT2, STATH, SPINK5, AADACL2, TAF7L, ZNF804B, PKD1L1, PXDN,
VEGFC, TRIM67, ANKS4B, GPR183, CFAP47, LENEP, ST3GAL1, EMILIN3, ATF7IP2, ABCG8, CXCL9, LINC02716, PROS1, LAG3, CCDC70, GRK3, CFAP58, LOC375196, ADGRE2, NSUN7, ADGRG4, ENPP6, UGT2B4, GRM3, RIT2,
RPE65, SLC10A4, OSR1, SCG3, GNRH2, ADAM3A, RPL39L, KCNQ5, CNBD1, FAM170B, AMPD3, MUCL1, ALOX15, GYPE, MAGEC3, LINC01553, OPRD1, C3orf36, ABCA6, CYP7B1, TPST1, CETN1, PRPS1L1, TCP10L3, LOC100128288,
VNN2, KRTAP4-2, BLMH, ZNF22-AS1, HTR2B, ACOX2, RHCG, LHX8, CYP7A1, CRYAB, CTF1, MGC15885, ZNF366, POU4F3, PCBP3, LOC100132077, MSTN, PCDHB17P, ARHGEF33, IBSP, EPYC, KRT6A, DYDC2, TMEM169, DIO1,
CCDC102B, FLJ30679, SPRR2G, COL23A1, RAD21L1, LTC4S, ZFR2, CAPSL, PLPP4, FSHR, GLRA2, MIR646HG, HOXA1, ABCD2, TEKT2, MYH6, PROK1, ARHGAP31, CRIP3, GDF3, ATXN8OS, JSRP1, CXCL13, TSKS, ZNF439,
P2RY1, SEMA3E, SLFN11, ANO5, FERD3L, CIMIP6, RNF217-AS1, OR1J4, CXorf65, ST6GAL2, UGT2B17, SBSN, FCGR2A, ZBBX, HSD17B6, SNAI2, LILRA6, LRP1B, DUSP21, C10orf55, KRT23, SPTLC3, PRSS33, CCDC89, MEOX2,
MAN1A1, GLT8D2, SEMG1, HS3ST2, MTNR1B, RRN3P2, C14orf39, CD8A, PRUNE2, GLRA1, NLGN4Y, ARID3B, DACT1, MYH4, CDRT15L2, CNPY1, HYDIN, MYH16, MYL1, DMBX1, TLR1, CCL7, NANOG, SHISA3, CCDC63,
PDZD9, PALM2AKAP2, POU5F2, LOC400891, IGFL1, UBE2DNL, CRLF1, ZNF671, BHLHE22, FAM47C, BPY2, SORCS2, PSD2, IFNA8, IL1R2, NRSN1, GLRX, DKK4, KCNA4, SLC26A7, LELP1, CST5, FAM47B, CYP4X1, MYO1H,
SRPK3, DIRAS3, PCDH15, VEPH1, LIPI, S100A9, KCNMB3, TTC7B, ISL1, MS4A7, ZNF132, GUCA2A, CYLC2, BTN1A1, CHRM4, NOG, CHN1, REG1B, CXXC1P1, KRTAP4-3, ANO3, CFAP96, KRT71, KRTAP2-1, LOC100129620,
CTXN1, WDR93, CPE, IPO11, EPHX3, C20orf144, CHST4, ADRA1B, INHBB, HLA-DMB, GALNTL5, C2orf80, KCNS1, H4C13, SEMA3G, CXCL11, MYH7B, CXorf58, GLDC, MTMR7, PDCD1, C12orf56, TMEM88, FGF17, LOC100129935,
RXFP1, HOXB1, ZNF713, GSPT2, NUP210L, SLC6A9, LRRC19, ADGRE3, UBQLNL, ANXA10, SOX18, GABRG1, PHOX2B, IRAK3, TDRD6, PCDHB12, ANKRD23, PHACTR3, CHRNB4, ENHO, CES5A, KCNS3, ZNF605, TGM6, MIR4296,
SLC26A8, RBPJL, MMP13, TMEM31, TMOD2, BEGAIN, TXLNB, PDILT, LOC728024, HIGD1B, LOC284294, CARTPT, UBE2E2, NHSL2, APOC3, GRIA1, FGF6, CCDC122, KRTAP4-7, ERMN, CPB1, MARK1, CDO1, TTLL6, CES1P1,
PTPRM, NTSR1, ALK, VN1R1, PHLDB2, CD1D, RTP1, VN1R5, PNLIPRP3, SERPINB2, IL33, CLEC1A, BCL2L10, C10orf71, PGBD1, SERPINA6, CD207, RAG2, KRT16, NKX2-3, DDIT4L, SPN, GRP, STARD3NL, VSIG1,
FAT2, CD72, MYH1, HTR1A, LOC286083, F10, LOC339803, PPEF2, COL21A1, SAMD5, NPVF, OLFM3, MAP3K15, RSAD2, KCNAB3, NEUROD1, ZC3H12D, TPO, BCL2A1, ZSWIM2, FXYD6, HDX, OR8G1, FAM184B, ZBTB32,
SCGB1A1, HSD11B1L, ANO8, TEX44, SLC6A5, TNFAIP2, GCM1, MMP27, BDH2, TM4SF20, SLC4A10, NPTX2, XAGE3, TMPRSS12, ADORA2B, CEP15, ZNF90, KLHDC7A, PLSCR4, FAM167A-AS1, PURB, H3C1, H2BC11, GZMA, RNF5

Perturbed factor: GATA6 (DataSet_03_109)
